Organism: Homo sapiens
Source: Enrichr library LINCS L1000 Chem Pert
Set type: genes differentially expressed after treatment with a drug or compound
Resource: https://clue.io/

Up-regulated or higher (33):
ACSL3, AREG, AZGP1, BLMH, CHIC2, COL10A1, DACT1, DUSP6, EIF5A, ENO2, EZR, F2RL1, FGF13, FOSL1, GATA3, HMGA1, IER3, KLF4, MARCKS, MICAL2, NAA15, NRN1, PHLDA2, RPS4Y1, S100P,
SH3BP4, SLC20A1, SLCO4A1, SOX9, TFAP2B, TOX3, TSPAN5, VEGFC

Down-regulated or lower (61):
NXT2, PTN, LAPTM4B, HMOX1, OPN3, CXCL5, IGKC, JUND, ITGAV, CRABP2, PLAAT4, AKR1B10, CRYAB, CP, GPRC5B, MAGEA6, WT1, ABHD4, GPX3, SFRP1, BBOX1, HBB, CYBA, SLPI, ITM2C,
TPBG, ITGB1BP1, VGLL1, TMT1A, LOC100505650, TSC22D3, MMP7, PDZK1IP1, GATM, CAST, ALDOB, BST2, PI3, MEIS1, P2RX4, MAGEA3, FCGBP, APOE, C3, TNFSF10, BAMBI, EMP2, RARRES1, SCNN1A, PEG10,
LYPD1, MATN2, KYNU, VTCN1, SGCB, EPHX1, SLC4A4, LCN2, CLU, FOLR1, HMGCS1

Gene set: LJP005 BT20 24H-SB590885-0.37
